Organism: Homo sapiens
Source: Enrichr library LINCS L1000 Chem Pert
Set type: genes differentially expressed after treatment with a drug or compound
Resource: https://clue.io/

Up-regulated or higher (134):
AASS ADH5 ALAD ALCAM ALDH1B1 ALDH7A1 ANGPTL4 ANKRA2 APBA1 APBB2 APOC4 APOE ARHGAP35 ARID1A ARIH1 ASGR2 ATG12 ATXN2L AURKA BABAM2 BAP1 BEST2 BMP10 BRCA2 C11orf71
C1orf35 CA4 CACNG5 CALU CAT CCDC144A CCDC59 CCKBR CCL25 CCNA1 CCND2 CCR9 CDC20 CDK10 CDK13 CEP68 CEP85 CFH CLDN15 CLU COL2A1 COPZ2 CORO1A CPN2 CPNE6
CREBBP CRH CRISP1 CYP2C9 CYP51A1 DDX31 DDX42 DHRS12 DNAAF2 DNAH3 DR1 DST DYNC1LI1 ECEL1 EDEM3 EIF4EBP2 ENSA EPOR ETV2 FAM168B FBXL12 FRY GHR GNAI3 GOLGA2
GPR107 GUCY1B1 GYPA H4C4 HDAC6 HDC HIGD1B HNF4G ICAM3 IFT74 IGFBP1 ISOC1 KRT10 LAP3 MIA2 MPC2 MPIG6B NFIB NPHP4 P4HTM PAGR1 PARD6B PHGDH PLPBP PLS1
POLR1C POLR1HASP PRCP PROS1 PTPRF PWP1 RAB3GAP2 RASA1 RC3H2 REX1BD SIRT3 SLC14A2 SLC17A7 TLCD3A TRIM13 UBQLN2 UBTD1 UTP14A VCAM1 VWA7 ZC3H7B ZNF586 ZNF839 ZNF84 ZNF93
ZNHIT1 ZNRF4 ZP2 ZPBP ZRSR2 ZSCAN12 ZSCAN16 ZYX ZZEF1

Down-regulated or lower (81):
AASDHPPT ACTR5 ADGRE5 ADM AKR1C1 ALDH9A1 ALDOA AOX1 ARB2A ARL4C ASGR1 ATP5MG ATP5PO B3GALT1 BCKDHB CASK CASP3 CCDC88A CCL18 CDC14A CDC14B CDHR1 CEP135 CEP43 CHD3
CLEC1B CNN3 COBLL1 CROCC CRYBB1 CSF1 CTRB2 CTSD CYP2A7P1 DAXX DCAF8 DMAC2L DSP DTNA EDF1 ELK4 ENPP1 EPHA4 EVA1B EYA2 FGA FKBP1A GATA1 GATA3 GNL3L
GPAA1 GPR161 GRIA3 GTF2I HAVCR1 HEPH HFE HILPDA HMG20B ID2 IGF2R IQGAP1 KCND3 LRRC15 MCTP1 MLN MMP2 MYO1F NAV2 NELFB NMT1 RETREG1 SGF29 SMNDC1 SPDL1
STAT5B STX4 TBP TMCO1 UBE3C YKT6

Gene list: CPC014 HT29 6H-km 00927-10.0
